# PAK4

Organism: Homo sapiens
Source: Enrichr library LINCS L1000 CRISPR KO Consensus Sigs
Set type: genes differentially expressed after knockdown, knockout, mutation or overexpression of the named gene
Resource: https://maayanlab.cloud/sigcom-lincs/#/Download

Up-regulated or higher (246):
ATP6V0E2, ADH1B, CPA3, KIAA0930, GPER1, STAU2, TIAM1, CUL1, SLC27A3, WLS, PBXIP1, STYXL1, LPCAT1, PTN, TRAPPC6A, ADAM9, CTSA, DES, ISG20, SERPINE2, PTP4A3, COL14A1, FST, GSN, SLC47A1,
ATP2A3, ZWINT, LYZ, AKR1B1, MSRB2, HDHD5, PCP4, PEG10, PAAF1, MYL6B, NBPF10, FAIM, PDIA4, NEBL, ATP9A, FHL1, FAR2, MZB1, SDC1, LAPTM4B, HOMER3, IL1RN, ENAH, CD93, PLN,
HK2, TTC39A, PDIA3, SOBP, VTCN1, ERBB4, SPINK2, TNFSF13, CRELD2, MB, CD38, IGFBP5, SLCO3A1, ACTA2, NCOA2, PCOLCE, VPREB1, QPRT, SORBS1, SPATA20, NRCAM, ZNF232, SMYD3, TRIM36, CTSZ,
LRRC17, DLK1, UPP1, PXDN, CD44, LEF1, ECM1, AEBP1, EPB41L3, HIBCH, COLEC12, CLDN3, GAL, ZIC1, PLCH1, KRT8, COMP, GGT1, MTRR, RPS4Y1, GSTZ1, APLP2, RNASE6, TPD52L2, PTK2B,
GEM, UCP2, MDK, CLU, CCN5, ATP1A2, IDH1, SRD5A1, SORL1, FBN2, RGS19, TKT, CCN3, ITGA7, REEP1, TNFRSF25, NKX2-1, AKR1C2, CCR1, ALDH3A2, A2M, NBEA, FBP1, IGFBP6, TUBB2B,
PDZRN3, ALG8, PHYH, CRABP1, RNASE1, SCN3A, SPG11, COL4A5, SLC25A4, RGS5, SEMA3C, CD9, STK26, SYBU, GPNMB, TPD52L1, IGF2BP3, CTNS, ZEB2, PDGFRL, ADM, SERPINB2, CBR4, QSOX1, EIF2B4,
NVL, SPOCK1, MTUS1, GALNT7, AGL, GNG11, NMU, TPK1, BDH2, ADCY1, IGLL1, LAMA5, PDGFA, SETD6, DPYSL2, ACTC1, GRK5, MAGEA3, PPP1R3C, ACTG2, CD163, ADA2, ITGA8, DSP, BASP1,
HMGB3, MEIS1, GSTT1, SLC2A5, CADM1, CIAPIN1, ZFPM2, S100A8, SYNM, CTSC, DNMT3A, MGP, IFI6, SPINT2, GPR37, SCPEP1, HSPA6, EPCAM, GPX3, POU2AF1, SAP30, B4GALT5, LMO3, PDE8B, SVIL,
AHSA1, SLC25A13, PRKAR2B, FN1, MAF, G6PD, PLCB4, COL4A6, ACAA2, MN1, SFN, MARCKSL1, FCER1A, SOX9, SERPINI1, STX3, LDOC1, TLK2, ALOX5, PMP22, PFKP, TNNT1, TUBB6, REG1A, PRAME,
BAMBI, CXCR4, RRAGD, NETO2, GUSB, CXCL14, STAB1, JCHAIN, ELN, WFDC1, MYH11, RHOBTB1, RNF43, GLUL, MAP7, CFD, AQP3, DPY19L1, ASPN, HEY2, LGALS3BP

Down-regulated or lower (247):
CA12, KRT19, CDC20, SIK1, SNRPD2, ID1, BEX1, KLK10, GRB14, FBL, ETHE1, STARD13, ELL2, SHROOM2, ACTN4, ATP6V0C, NTS, DCTN3, SUB1, GSTO1, TGM2, SLC19A2, TBC1D9, PTGER3, KLK6,
EGR3, SLC35G2, GCLM, CCL20, SLC2A1, RAD23A, UXT, HP, ORM1, MYRF, GCH1, EIF1AX, SERPINA3, ANXA10, GAS1, DLC1, KRT17, ITGA6, PRDX2, CHN1, CFTR, RPS5, IL32, SST, BLVRB,
CDCA4, SERPINB7, PIH1D1, RGCC, NDUFB1, KLK7, ALB, CPOX, IGFBP4, HAL, COX4I1, ID3, FOXD1, SELENOW, LITAF, RNF39, ARL5A, TNFAIP3, RNF11, COL11A1, AHSP, DENND2D, UAP1, RBM3, MUC16,
MME, CMTM6, S100P, CSGALNACT2, AADAC, SCNN1A, ENPP2, EIF3K, ATP11B, PAK4, JUNB, STXBP2, SPON1, NRN1, GUK1, IL6ST, RADX, MSRA, CXCL1, CDC42, ENC1, CLDN1, POLE2, DDX39A, KDELR3,
PSAT1, MXRA5, UBE2E3, DEFB1, HAS1, MPC1, PLBD1, CHI3L2, NDN, SNAI2, ALDOB, SLC4A1, SLC1A5, PTX3, CA2, ARG1, TMEM100, NCOA4, FIS1, NNMT, SOWAHC, CNN3, MSLN, SLC4A4, PTGDS,
TGFBR3, HOXB2, RUNX3, SERPINA1, SLC17A9, RPS17, XCL1, NEDD4L, CREB3L1, MUC5B, TNFSF10, HIGD1A, SNRPB, TM4SF4, PDE4B, LTF, PLAC8, DKK1, POSTN, KLK8, SKAP1, UBB, GTF3A, UQCRH, NOSIP,
KIF14, RPS16, BIRC3, APOL1, NR2F2, KLK11, ZEB1, U2AF2, CXCL5, ATP2B1, ZNF395, ISCA1, TARBP1, PBK, SERPINA6, TFRC, EHF, PRMT1, CDK14, GAPDH, CHPT1, ELOB, COX7A1, GADD45B, TGFBR2,
APPL2, HSD11B2, TRIM28, HMGCS2, TCEAL9, ZNF331, SIAH2, CAV2, UPK1B, PEG3, CEMIP, KCTD12, RAB21, ZBTB38, C1S, PPP1R13L, PLSCR4, TCN1, LMO4, IRF1, LEPR, PDZK1IP1, LMAN1, CKS2, NPY1R,
TSPYL5, COX6B1, MYH10, GYPC, RPS26, VCAM1, ANPEP, TCIM, SF3B5, HOXB6, PLA2G4C, CAPNS1, PPP1R15A, CTSW, SRGN, ADGRG2, COX7B, SETD5, CAV1, UBE2S, SOD2, UGCG, STEAP1, ATP6V1B1, AZGP1,
ZNF587, FGFR3, GRB7, MDFIC, NDUFA3, UQCR11, PTGES, TFF1, SLC38A2, MUC4, TRPM4, CXCL8, EZR, MGLL, AXIN1, RELB, ADIRF, CLEC11A, MT1M, ABCC5, PCK1, PDZK1
